Organism: Mus musculus
Source: Enrichr library HDSigDB Mouse 2021
Set type: gene signatures collected for Huntington's disease research
Resource: https://www.hdinhd.org/

Genes (86):
Adcyap1, Barx1, Bhlhe22, Ccnd1, Cdc50b, Cdkn2a, Cldn3, Dlx4, Dmrt2, Dmrt3, Dmrta2, Dsp, Ebf3, En1, Eomes, Foxa1, Foxd1, Foxd2, Foxl2, Gata2, Gata4, Gata6, Gfi1, Hmx1, Hoxa10,
Hoxa3, Hoxa4, Hoxa5, Hoxa7, Hoxa9, Hoxb13, Hoxb5, Hoxb6, Hoxc10, Hoxd10, Hoxd11, Hoxd9, Irx2, Irx3, Irx5, Kazald1, Lbx1, Lhx1, Lhx5, Lhx9, Lmx1b, Mnx1, Neurod1, Neurod2, Neurog2,
Nkx2-5, Nkx6-1, Nrn1, Ntf3, Onecut1, Pax1, Pax3, Pitx1, Pitx2, Pmaip1, Pou4f1, Pou4f2, Sdc1, Sfmbt2, Sfrp2, Shox2, Sim1, Sim2, Six1, Six2, Six6, Skor1, Slc60a1, Slc6a5, Tal1,
Tbx2, Tbx20, Tbx3, Tlx1, Tshz2, Twist1, Vax2, Vgll2, Vsx2, Wt1, Zic2

Gene set: Bivalent H3K27me3 And H3K4me3-enriched Genes Up-Regulated In 6 Mon PRC2 Deficient Mice PMID27526204
Study: PMID:27526204
